Dexamethasone_SNU-423
Homo sapiens, Harmonizome dataset Tahoe Therapeutics Tahoe 100M Perturbation Atlas

Dexamethasone perturbation in SNU-423 cell line (Tahoe Therapeutics)

Set type: drug perturbation
Association: gene-drug perturbation associations by differential expression of gene following drug perturbation
Measurement: gene expression by RNA-seq

Increased expression (100):
- AKAP12 (A-kinase anchoring protein 12)
- ERRFI1 (ERBB receptor feedback inhibitor 1)
- NAMPT (nicotinamide phosphoribosyltransferase)
- ZMYND8 (zinc finger MYND-type containing 8)
- TANC2 (tetratricopeptide repeat, ankyrin repeat and coiled-coil containing 2)
- FKBP5 (FKBP prolyl isomerase 5)
- VIM (vimentin)
- FN1 (fibronectin 1)
- HMGA2 (high mobility group AT-hook 2)
- SDC4 (syndecan 4)
- STC1 (stanniocalcin 1)
- IL6ST (interleukin 6 cytokine family signal transducer)
- TOP1 (DNA topoisomerase I)
- GBE1 (1,4-alpha-glucan branching enzyme 1)
- DIAPH2 (diaphanous related formin 2)
- MT1X (metallothionein 1X)
- MT2A (metallothionein 2A)
- CASK (calcium/calmodulin dependent serine protein kinase)
- RERE (arginine-glutamic acid dipeptide repeats)
- HIPK2 (homeodomain interacting protein kinase 2)
- HIF1A (hypoxia inducible factor 1 subunit alpha)
- TBC1D8 (TBC1 domain family member 8)
- KLF9 (KLF transcription factor 9)
- CLMP (CXADR like cell adhesion molecule)
- SERPINE1 (serpin family E member 1)
- ACSL4 (acyl-CoA synthetase long chain family member 4)
- FBXO32 (F-box protein 32)
- HSP90AB1 (heat shock protein 90 alpha family class B member 1)
- LPP (LIM domain containing preferred translocation partner in lipoma)
- HOMER2 (homer scaffold protein 2)
- ACSL1 (acyl-CoA synthetase long chain family member 1)
- NAP1L1 (nucleosome assembly protein 1 like 1)
- HS2ST1 (heparan sulfate 2-O-sulfotransferase 1)
- TFPI (tissue factor pathway inhibitor)
- TPM4 (tropomyosin 4)
- UTRN (utrophin)
- SAA2-SAA4 (SAA2-SAA4 readthrough)
- ABLIM3 (actin binding LIM protein family member 3)
- TPT1 (tumor protein, translationally-controlled 1)
- IMMP2L (inner mitochondrial membrane peptidase subunit 2)
- OSBPL8 (oxysterol binding protein like 8)
- PTPRG (protein tyrosine phosphatase receptor type G)
- AHNAK (AHNAK nucleoprotein)
- PTMA (prothymosin alpha)
- P4HA1 (prolyl 4-hydroxylase subunit alpha 1)
- PCBP3 (poly(rC) binding protein 3)
- ANKRD28 (ankyrin repeat domain 28)
- TSC22D3 (TSC22 domain family member 3)
- SAA2 (serum amyloid A2)
- PITPNC1 (phosphatidylinositol transfer protein cytoplasmic 1)
- ATP2B4 (ATPase plasma membrane Ca2+ transporting 4)
- ANKS1B (ankyrin repeat and sterile alpha motif domain containing 1B)
- MAP4 (microtubule associated protein 4)
- PRKN (parkin RBR E3 ubiquitin protein ligase)
- CUL4B (cullin 4B)
- ZNF608 (zinc finger protein 608)
- NUCKS1 (nuclear casein kinase and cyclin dependent kinase substrate 1)
- ZFAND5 (zinc finger AN1-type containing 5)
- PABPC1 (poly(A) binding protein cytoplasmic 1)
- PAPPA (pappalysin 1)
- TPR (translocated promoter region, nuclear basket protein)
- LDLRAD3 (low density lipoprotein receptor class A domain containing 3)
- BICC1 (BicC family RNA binding protein 1)
- ZNF292 (zinc finger protein 292)
- SIPA1L1 (signal induced proliferation associated 1 like 1)
- EFNA5 (ephrin A5)
- CDK13 (cyclin dependent kinase 13)
- STXBP5 (syntaxin binding protein 5)
- ASAP1 (ArfGAP with SH3 domain, ankyrin repeat and PH domain 1)
- DPYD (dihydropyrimidine dehydrogenase)
- SLC38A1 (solute carrier family 38 member 1)
- ESYT2 (extended synaptotagmin 2)
- KPNB1 (karyopherin subunit beta 1)
- PHF21A (PHD finger protein 21A)
- RPS6 (ribosomal protein S6)
- MXI1 (MAX interactor 1, dimerization protein)
- ZBTB38 (zinc finger and BTB domain containing 38)
- LDHA (lactate dehydrogenase A)
- DNER (delta/notch like EGF repeat containing)
- JAK1 (Janus kinase 1)
- JAK2 (Janus kinase 2)
- NRP1 (neuropilin 1)
- PLIN2 (perilipin 2)
- CTNNB1 (catenin beta 1)
- ABHD12 (abhydrolase domain containing 12, lysophospholipase)
- GDI2 (GDP dissociation inhibitor 2)
- TM9SF3 (transmembrane 9 superfamily member 3)
- HIP1 (huntingtin interacting protein 1)
- ADAMTS9 (ADAM metallopeptidase with thrombospondin type 1 motif 9)
- RPS24 (ribosomal protein S24)
- CDK19 (cyclin dependent kinase 19)
- FOXP1 (forkhead box P1)
- ATRX (ATRX chromatin remodeler)
- B4GALT1 (beta-1,4-galactosyltransferase 1)
- RBPJ (recombination signal binding protein for immunoglobulin kappa J region)
- SKIC3 (SKI3 subunit of superkiller complex)
- DGKH (diacylglycerol kinase eta)
- ANGPTL4 (angiopoietin like 4)
- KLHL24 (kelch like family member 24)
- PRKDC (protein kinase, DNA-activated, catalytic subunit)

Decreased expression (100):
- DCBLD2 (discoidin, CUB and LCCL domain containing 2)
- GAPDH (glyceraldehyde-3-phosphate dehydrogenase)
- FRMD4A (FERM domain containing 4A)
- PDE10A (phosphodiesterase 10A)
- TRIO (trio Rho guanine nucleotide exchange factor)
- CADM1 (cell adhesion molecule 1)
- SMAD3 (SMAD family member 3)
- EXT1 (exostosin glycosyltransferase 1)
- SOD2 (superoxide dismutase 2)
- ZMIZ1 (zinc finger MIZ-type containing 1)
- GRIN2A (glutamate ionotropic receptor NMDA type subunit 2A)
- COL6A3 (collagen type VI alpha 3 chain)
- FTH1 (ferritin heavy chain 1)
- PPARD (peroxisome proliferator activated receptor delta)
- HDAC9 (histone deacetylase 9)
- SPARC (secreted protein acidic and cysteine rich)
- CD44 (CD44 molecule (IN blood group))
- IL1RAPL1 (interleukin 1 receptor accessory protein like 1)
- VCL (vinculin)
- IQCJ-SCHIP1 (IQCJ-SCHIP1 readthrough)
- EDIL3 (EGF like and discoidin domains 3)
- NHS (NHS actin remodeling regulator)
- EGR1 (early growth response 1)
- NABP1 (nucleic acid binding protein 1)
- UBA6 (ubiquitin like modifier activating enzyme 6)
- HIVEP2 (HIVEP zinc finger 2)
- ATXN1 (ataxin 1)
- DLG1 (discs large MAGUK scaffold protein 1)
- LOXL2 (lysyl oxidase like 2)
- ANKRD1 (ankyrin repeat domain 1)
- MARCKS (myristoylated alanine rich protein kinase C substrate)
- VEGFA (vascular endothelial growth factor A)
- SYNJ2 (synaptojanin 2)
- NAV2 (neuron navigator 2)
- FRMD5 (FERM domain containing 5)
- RIGI (RNA sensor RIG-I)
- WTAP (WT1 associated protein)
- PCBP2 (poly(rC) binding protein 2)
- RAI14 (retinoic acid induced 14)
- PALLD (palladin, cytoskeletal associated protein)
- TNIP1 (TNFAIP3 interacting protein 1)
- TAPBP (TAP binding protein)
- MSN (moesin)
- EPAS1 (endothelial PAS domain protein 1)
- NEDD4L (NEDD4 like E3 ubiquitin protein ligase)
- LOC112694756 (uncharaterized LOC112694756)
- SHB (SH2 domain containing adaptor protein B)
- AFF4 (ALF transcription elongation factor 4)
- PLPP6 (phospholipid phosphatase 6)
- TENT5A (terminal nucleotidyltransferase 5A)
- MICAL2 (microtubule associated monooxygenase, calponin and LIM domain containing 2)
- ATP13A3 (ATPase 13A3)
- KIAA1217 (KIAA1217)
- ETS1 (ETS proto-oncogene 1, transcription factor)
- CLIC4 (CLIC family member 4)
- ABL2 (ABL proto-oncogene 2, non-receptor tyrosine kinase)
- BTBD9 (BTB domain containing 9)
- THBS1 (thrombospondin 1)
- NR3C1 (nuclear receptor subfamily 3 group C member 1)
- COL5A1 (collagen type V alpha 1 chain)
- SPTBN1 (spectrin beta, non-erythrocytic 1)
- HLA-A (major histocompatibility complex, class I, A)
- IL1RAP (interleukin 1 receptor accessory protein)
- SCD (stearoyl-CoA desaturase)
- CXCL8 (C-X-C motif chemokine ligand 8)
- RB1CC1 (RB1 inducible coiled-coil 1)
- STAT1 (signal transducer and activator of transcription 1)
- RBCK1 (RANBP2-type and C3HC4-type zinc finger containing 1)
- SLC41A2 (solute carrier family 41 member 2)
- RBM39 (RNA binding motif protein 39)
- IGFN1 (immunoglobulin like and fibronectin type III domain containing 1)
- RBMS3 (RNA binding motif single stranded interacting protein 3)
- KYNU (kynureninase)
- SOX9 (SRY-box transcription factor 9)
- SP100 (SP100 nuclear body protein)
- KLF7 (KLF transcription factor 7)
- SQSTM1 (sequestosome 1)
- SEMA3A (semaphorin 3A)
- NCOA7 (nuclear receptor coactivator 7)
- VCAN (versican)
- MYH9 (myosin heavy chain 9)
- NAV1 (neuron navigator 1)
- ABCA1 (ATP binding cassette subfamily A member 1)
- TSC22D2 (TSC22 domain family member 2)
- ZSWIM6 (zinc finger SWIM-type containing 6)
- CCNL1 (cyclin L1)
- MAP1B (microtubule associated protein 1B)
- COL1A2 (collagen type I alpha 2 chain)
- LRRC7 (leucine rich repeat containing 7)
- IGFBP7 (insulin like growth factor binding protein 7)
- IFITM3 (interferon induced transmembrane protein 3)
- ZHX2 (zinc fingers and homeoboxes 2)
- HUWE1 (HECT, UBA and WWE domain containing E3 ubiquitin protein ligase 1)
- MX1 (MX dynamin like GTPase 1)
- FAM219A (family with sequence similarity 219 member A)
- LGALS3BP (galectin 3 binding protein)
- GPRC5A (G protein-coupled receptor class C group 5 member A)
- RTN4 (reticulon 4)
- CREB5 (cAMP responsive element binding protein 5)
- FILIP1L (filamin A interacting protein 1 like)
